Organism: Homo sapiens
Source: CM4AI KOLF21J CRISPRi Gene Perturbation Atlas, Harmonizome

Up-regulated genes (239):
INSR, TEX38, KLF1, LPA, IL19, PSKH2, MYOT, ATOH1, MAGEB3, TRPM2, LAMP3, KCNE1, DPPA3, FAM181B, KLK11, MS4A14, TMPRSS11E, MZT1, TRAT1, MTERF4, GCKR, SLC12A9, RAB7A, BCAR1, TIGD3,
GRM6, VSX1, MAP3K2, GP6, DUOX2, NHLRC1, CCNI2, FOXA2, GABRA6, ANO3, XKRX, ZNHIT2, ITK, AREG, SLITRK1, MS4A4A, MPV17, TBX15, IP6K3, RTL8B, ADAMTSL2, PDE6C, LRIT3, LYRM2, SERF1A,
TNFRSF11B, CCR6, SERTM2, HNF1B, INHBB, COLEC10, NLRP10, STRC, OR5A2, RAD9B, RPL24, CRYGN, CRLF2, IGF2BP2, HSPB1, ZNF540, TMEM151B, FAM131C, NPFF, OR7D2, ZNF555, PDPN, CALHM4, SCIN, OR2AT4,
PLA2G2C, SLC25A45, AJM1, FCGR2B, CCDC198, OR2AG1, H4C14, CHRNB1, SLC35G5, AP1M2, SPG21, FLRT3, IGFL3, IL25, TTC22, PLGLB1, OR6F1, THSD8, NRTN, POF1B, CDH1, OTC, KLF2, AFDN, TEKT5,
CCNB3, LDHC, MAPK11, SPINK13, DLX4, TMEM234, ARHGEF33, PRSS21, CCNO, TMEM184A, TRIM31, CFAP54, SLC22A2, B4GALNT2, PCDH8, MOCS1, VN1R1, GOLGA8O, ADAMTS17, ZNF273, LGI3, ASB4, FABP2, LY6H, MTTP,
GJB4, MS4A6E, OR2A1, TTBK1, PROKR1, AKR1C2, LPAR4, SHISA3, PPP1R27, GPR179, TICAM1, TPRX1, PARVG, PDZK1, DAPP1, GTPBP10, PRG4, SLC10A4, SLC5A7, SHISA7, PAGE4, RPS6, OR6T1, C15orf62, GUCY2F,
KCNJ4, OR1C1, LAMB4, BPNT1, MAEL, RAPGEF5, MZB1, RPL41, VSTM2L, SDHB, DEFA5, BTNL2, ADAT3, SLC6A2, ADCY4, MDFI, COL20A1, PCDHGA1, AMER3, NEFL, ADGRD1, PSORS1C1, APOLD1, OR9H1, ADGRF4,
RSPH1, EMCN, RASGRP3, PRXL2A, TCN1, ANKRD2, TMEM187, GBX2, OR56A4, RPS12, UGT1A9, GUCA1C, ATOX1, CXorf65, AVIL, KBTBD6, BCL7B, GRK1, ADRB1, LTB, DGCR6, AVPR1A, C2CD4A, ROPN1, SPCS2,
ARHGAP15, RAB12, EIF2S2, KCNK9, MINDY4B, TRAPPC3, BTBD7, CNTF, SERPINB4, HSPB6, IGIP, DNAJC4, OR52E4, CCDC42, ISM2, GP1BB, BANP, BCO1, HIC1, CRACDL, CLIC4, CDH17, RPL28, SLC44A2, CX3CL1,
LRRC75A, SERF1B, OLIG3, FAM222A, EFCAB3, OR6J1, ADAM19, SOX1, PRKDC, SERPINH1, HKDC1, EHF, LTF, PADI4

Silenced gene: TOMM70
